Organism: Mus musculus
Source: Enrichr library RNAseq Automatic GEO Signatures Mouse
Set type: genes differentially expressed between conditions of a GEO RNA-seq study

Up-regulated or higher (250):
Klf2, Parm1, Foxo1, Inava, Rxra, Zbtb7b, Gm9755, Trnp1, Dnaaf5, Slc16a10, Rasip1, Trim71, Cdc25b, Optn, Grb7, Septin5, Gm20474, Pdcd1, Ticam1, Lamc1, Epha2, Dgka, Tlr12, Ctsg, 1110002E22Rik,
Art2a, Agpat3, Timp2, Exoc3l2, Tspan32, Gpr162, Iqgap3, Gm2606, Cmpk2, Tox2, Tamalin, Tead3, Vegfc, Tmprss3, Ptrh1, Tspoap1, Spi1, Rcn3, Man1c1, Prr5, Pygm, P2rx1, Tgfb3, Rab11fip4, Jag2,
Ano1, Prrt2, Mapkapk3, Dhx34, Map4k5, Padi3, F2rl3, Grhl3, Pcbp3, Adamts13, Cracdl, Ace, Micu1, Apoe, Foxp2, Gadd45b, Ecscr, Ggt7, Slc39a4, Hp, Prmt2ip, Zfp354b, Dpf1, Podnl1, Fzr1,
Zfpm1, Tpst2, Apoc2, F13a1, Peg10, Gfra1, Syt13, Metrnl, Cldn4, Nherf2, Elfn2, Uap1, Rab4a, Kank2, Cbx7, Selenbp1, Ldlrap1, Phldb1, Spns2, Cyb561, Foxa3, Cdc20b, Prf1, Slc16a5, Ablim1,
Abtb1, Slc4a11, Cd81, Rora, Celf5, Vldlr, Cntnap1, Ywhaq-ps3, Gipr, Sema4c, Tha1, Hmgcs2, Spred2, Ski, Apol7e, Il17re, Slc6a9, Slc25a35, Traf1, Ctdspl, Kif18b, Oas3, RP23-325D10.3, Gm42674, Atcay,
Tle6, Ubash3a, Aox2, Xylt2, Pnkd, Nectin2, Adcy9, Map1b, Cap2, Epha8, Itih5, Cdkn1c, Mtss2, Nrbp2, Prr5l, Fndc1, Map6, Prodh, Phf19, Arl5c, Plin3, Apba3, Pcx, Ptgir, Sp7,
Exoc3l, 6430571L13Rik, Dip2a, Il2rb, Atp1a3, Phyhd1, Bcam, Plec, Zfp711, Stra6, Matk, Sh3bp4, Stx1a, Hsd17b14, Cfap157, Zfp768, Ttc38, Zan, Acsf2, Mcpt8, Sdc4, Bmp4, Lat, Etv5, Or1ad6,
Gdpd5, Crybb1, Bpifb4, Abcc5, Trib3, Bmal1, Kif3a, Cxcr5, Tle3, Gzmc, Tfr2, Eno2, Spry1, Maged1, Gclc, Chsy1, Gzmb, Lrrc42, P2rx3, Myzap, Gm14648, Tle2, Tle5, Hvcn1, Gem,
Cpne7, Colq, Dab2ip, Slc27a3, Cd4, Parp16, Inafm1, Rap1gap2, Unc13a, Itga9, Syngr1, Eya2, S1pr4, Slc6a19, Plod1, Mpp2, Brdt, Mettl27, E2f2, Hdac5, Adamtsl2, Wnt10b, Tgfbr3, Batf, Lztfl1,
Kif7, Gm14519, Adamtsl3, Tubb2a, Rhbdl3, Nav2, Uaca, Ldhd, Adgre5, Meis3, Snai3, B3gnt2, Fgf3, Ncor2, Chpf, Hap1, Slc30a2, Zap70, Sorcs2, Ccr10, Ccr9, Septin8, Flt3l, Bcl6, Perp

Down-regulated or lower (250):
9930111J21Rik2, Abcc1, Abi3, Acap2, Actr3, Adgre1, Adgrg5, Adpgk, Ahr, AIM1, Akap19, Akap6, Alox5ap, Antxr2, Apbb1ip, Apcdd1, Apobr, Aqp9, Arhgap15, Arhgap30, Arhgap5, Arid5a, Arl4c, Arnt2, Arrb2,
BC035044, BC037034, Bcl2l14, Bmp2k, Bri3bp, Btk, Calhm2, Camk1d, Camk2d, Capza2, Ccdc88b, Ccr1, Cd24a, Cd33, Cd34, Cd48, Cd5, Cd74, Cd82, Celf2, Cep68, Chn2, Clec12a, Cln3, Clnk,
Cmah, Col15a1, Coro2a, Cpa3, Ctla4, Ctsc, Cyp4f18, Cyrib, Cytip, D930048N14Rik, Dennd1b, Dip2b, Dock10, Dynlt2b, Dyrk4, Eeig2, Emb, Epsti1, Evi2, Evi2a, Evi2b, Fam20a, Fam3c, Fcgr2b, Ffar2,
Fgd2, Fgd3, Fgl2, Fhip1b, Fhl2, Filip1l, Fosl2, Gapt, Gata1, Gbp7, Ggt5, Gm10384, Gm10476, Gm2a, Gm8113, Gng12, Gng2, Gpr137b, Gpr141, Gpr171, Gpr174, Gpr183, Gpr55, Gpr65, Gpx1,
Gsto1, Gucy1a1, Haao, Hacd4, Hbb-bt, Hbegf, Ier5, Ifi203, Ifngr1, Il12rb2, Il17ra, Il18r1, Il18rap, Il5ra, Il7r, Inpp5b, Irak3, Irgm2, Itgad, Itgam, Itgb2, Itpkb, Kif3b, Lair1, Lcp2,
Lpcat2, Lpxn, Lta, Lyn, Malt1, Map3k5, Map3k6, Mcoln3, Mfsd2a, Mndal, Morc1, Msmo1, Myadm, Myo1f, N4bp3, Ncf4, Ndst1, Ndufaf4, Neurl3, Nfam1, Nfatc1, Nkg7, Noc2l, Notch2, Nrip1,
Olfm5, Otulinl, Oxct1, P2rx7, P2ry13, P2ry14, Pacc1, Parp8, Pdxk, Pgghg, Pglyrp2, Picalm, Pik3cg, Pik3r5, Pik3r6, Pip4k2a, Piwil2, Pak1, Pld4, Plekhg3, Polr1e, Ppp1r18, Prdx6, Ptafr, Ptk2b,
Ptpn6, Ptprc, Ptpre, Rab19, Rag2, Rai14, Rbm47, Rel, Relt, Rgs14, Rgs18, Rgs19, Rgs2, Rmnd5b, Rnase6, Rnf13, Robo1, Rps6ka5, Samsn1, Sestd1, Setbp1, Sh2d1b1, Siglecf, Sirpa, Slamf6,
Slc16a6, Slc16a7, Slc2a3, Slc35b4, Slc37a3, Slc39a14, Slc46a3, Slc9a9, Slfn5, Slfn8, Snx20, St14, St18, St6gal1, St8sia1, St8sia4, Stat4, Stk17b, Stoml1, Tasl, Tes, Tespa1, Tfrc, Tgfbr1, Thbd,
Thsd1, Tlr9, Tm6sf1, Tmem229b, Tmprss7, Tmtc2, Tnf, Tnfrsf13b, Tnfsf8, Tnk2, Top3b, Lcp1, Trat1, Treml2, Trim16, Trpa1, Tuba8, Usp18, Vcl, Was, Zfp268, Zfp658, Zfp831, Zfp984, Zfp992

Gene list: Pu T-Lineage Indirect Repression GSE65344 2
Study: GSE65344
